# LJP009 PC3 24H-serdemetan-10

Organism: Homo sapiens
Source: Enrichr library LINCS L1000 Chem Pert
Set type: genes differentially expressed after treatment with a drug or compound
Resource: https://clue.io/

Up-regulated or higher (58):
EBP, TMEM47, MSMO1, DEFB1, TLR4, GASK1B, PPP1R3C, IL6ST, TSPAN4, HMGCS1, DNAJB2, TPM1, LTBP1, DHCR24, GNS, DDX3X, FHL1, CD36, KCTD12, PICALM, IRS2, NEDD4L, SDC4, NEAT1, CYP51A1,
TST, NOTCH2, IGLL3P, IDI1, ALDH1A1, CSTA, CD52, SLC7A5, AZGP1, PDGFC, SERPINE2, HMGB3, PTGDS, DKK3, THBS1, CXADR, AHNAK2, TGFBR2, MCL1, MAFB, IGKC, CD46, IGL, ACTR2, ADO,
COL8A1, PDK4, SEMA3C, CRYAB, RNASE4, PALLD, CHAC1, INSIG1

Down-regulated or lower (27):
- CDC42BPA (CDC42 binding protein kinase alpha)
- CITED1 (Cbp/p300 interacting transactivator with ED-rich tail 1)
- DEPTOR (DEP domain containing MTOR interacting protein)
- ETV1 (ETS variant transcription factor 1)
- FBXO21 (F-box protein 21)
- HBB (hemoglobin subunit beta)
- HK2 (hexokinase 2)
- KIF14 (kinesin family member 14)
- MATN2 (matrilin 2)
- MFHAS1 (multifunctional ROCO family signaling regulator 1)
- MTUS1 (microtubule associated scaffold protein 1)
- MYO6 (myosin VI)
- NFAT5 (nuclear factor of activated T cells 5)
- NR2F2 (nuclear receptor subfamily 2 group F member 2)
- PLAC8 (placenta associated 8)
- PLIN2 (perilipin 2)
- PROM1 (prominin 1)
- RHOBTB3 (Rho related BTB domain containing 3)
- RPS11 (ribosomal protein S11)
- SMYD3 (SET and MYND domain containing 3)
- SPRY1 (sprouty RTK signaling antagonist 1)
- TARBP1 (tRNA guanosine 2 -O-methyltransferase TARBP1)
- TENT5A (terminal nucleotidyltransferase 5A)
- TOP1 (DNA topoisomerase I)
- WASL (WASP like actin nucleation promoting factor)
- YTHDF1 (YTH N6-methyladenosine RNA binding protein F1)
- ZC3HAV1 (zinc finger CCCH-type containing, antiviral 1)
